BRD-K03849840
Homo sapiens, Harmonizome dataset LINCS L1000 CMAP Chemical Perturbation Consensus Signatures

Set type: small molecule perturbation
Association: gene-small molecule associations by differential expression of gene following small molecule perturbation
Measurement: gene expression by L1000 assay

Increased expression (219):
CTSF NR4A1 HMGCL BPHL ULK1 GDI1 DOK2 NUCB1 TBC1D17 ATG101 KDM6B SOCS3 CHPF CSF3 NR1H2 YIPF3 RNF122 MICU1 CTSA HDAC5 ATG13 CRABP1 EGR1 ZNF467 ICAM5
TMEM222 UBE2L6 NCDN GCAT LGALS8 DVL2 PLEKHO2 VAMP2 PBXIP1 PINLYP CPA2 MON1B SNAP29 BCL2A1 NOL3 CDKN1C SMARCD2 VNN2 MFGE8 CFP ACTA1 IPCEF1 ITM2A TNNC2 KIAA0319L
LMBR1L PHF1 ACOT8 REG1B IDS C5AR1 RAB4B WDTC1 MT1G UROS CCDC106 MAST2 SLC48A1 SOD3 NDRG1 IL16 JUNB CFDP1 SLC2A3 EGLN2 SPINT1 TTTY15 KIT GTPBP1 RNF187
IL6R OTOR SYT1 MT1M SIRT2 GSTT1 NPPB GCA PCYT1B DPYSL4 CNNM2 RASL11B FBLN2 ZC3H12A SLC9A1 FUT1 OSBPL8 CKM ADRA2A LSAMP TNNT1 DPT RPRD2 C1orf50 TNFAIP6
PADI4 GNS PLD3 FOXO4 MRPL2 EXOC3 RENBP OLFML1 KIF3C LGALS2 PAPSS2 DCAF11 LAGE3 XPNPEP2 TOM1 APBB1 NDUFV1 SSBP3 ASIP ITGAL TBC1D15 GALNS RRAGC RIMS3 ZNF324
KLHL24 SEM1 MT1HL1 EPHX1 S1PR4 NDUFA3 TMUB2 RYBP ICAM4 TSPAN13 RAP1GAP ERP29 RGS2 SLC12A6 PALM DNAJC4 ATP6AP1 ATG9A RBFOX1 TRIT1 SUN2 GNG7 GET3 LIN37 FPR1
CYTH4 MEA1 RAB8B TUBA1A CD36 AP2S1 AKR7A2 TSPYL2 IFT27 BCAP31 QPRT C1QTNF1 NCF1C WBP2 TNNT3 FCN1 BBLN PTOV1 SELENOW NOVA2 ERI3 CST3 PRR5 CHST7 FOLR3
AMPD2 TXNIP CDC14A ATG4B FGF13 IRF3 MAP2K3 PTGDS CHKA SLCO4C1 GRAP CDKN2D GP9 LDB1 TNFRSF1B DUSP21 SLC10A3 SNTG2 PRKCB NPTXR FXYD1 OCEL1 HAPLN2 SPOCK1 CD320
CYB5R1 ISL1 PIP5K1C ATP9A IER2 PLA2G6 THYN1 TSNAX BCAT2 ABI3BP RNF144A TSPAN14 MYOZ1 MEF2D MVD TMEM131L GAS7 UNC13A ELMO2

Decreased expression (214):
CBFB, RAI14, WEE1, SLC16A6, IKBKB, DUSP4, SFMBT1, ZC3H7A, RABEP1, RB1, ZNF107, HLA-DPA1, MOB1A, BCAR3, TRIP11, IL13RA1, SH2D4A, ZNF43, EEA1, IPO7, MAN2B1, GRIA2, GGA2, GCLM, CDK2,
TCERG1, MARCKS, MET, TFDP1, CTNNAL1, PCNP, ZNF274, ZNF239, HLA-DRB6, BAZ1A, ZNF180, PRELID3B, ELK3, PLS3, FARP1, HNRNPK, TCEA1, DARS2, SYNC, PSD3, INPP1, GPHN, IPO5, MST1R, PPP2R3A,
DDX18, ANAPC1, FAT1, RAB27A, NUP205, GOSR1, PPP1R3C, SEC24B, FDX1, ROCK2, MECOM, METAP2, PARP4, TASOR2, MED17, FANCI, RRM1, PER3, UBXN4, UBA6, ANKRD17, ANKLE2, ATR, TLK1, ENTR1,
AKAP11, PRPSAP1, FCHSD2, PRKD3, LYN, BZW1, EREG, RAP2C, ITPR1, TRMT11, CYB5R4, PAXIP1, MCM10, ZC3H4, WDR82, LAD1, CUL4A, SCAF8, AP3B1, CTNNB1, PTPN3, FAM120A, ANO1, DDX3X, UGGT2,
PPP4R3A, DCPH1, ZEB1, METTL3, SPDL1, MDFIC, STAM2, PTPN12, VRK2, UBA5, ZNF195, RNH1, NEK4, TDRD3, PALB2, CDC50A, TMEM43, ABCA4, BMI1, ZNF112, NAA15, YAP1, EIF4G2, RANBP2, SIPA1L1,
MBTPS2, SEC23IP, ZSCAN32, GART, RPL13P5, PTPRK, SPRED2, USP34, NPM1, HOPX, POP1, PUS7, KIF23, CELSR1, GNL3, GM2A, PUM2, ARHGEF12, ATM, METTL8, ZFR, SRSF1, EPHB4, PRKDC, C11orf58,
UBE2A, SLC39A6, PALLD, IKZF2, SLC5A4, RBM26, XRCC4, RGS20, FNDC3A, NEIL3, HLA-DRA, NEK11, SLC25A15, NSMAF, MRPL3, E2F5, STEAP3, PTBP3, TRAF3, NT5C3A, RREB1, TLR3, NUBP1, TRAPPC10, CEP170B,
SLCO2B1, ATXN8OS, MYO1B, ANXA2P2, GBE1, ZNF85, NEDD4L, CCNT2, CEP83, PTCD2, CLIP1, CATSPERB, SRP72, SLC20A2, EVI5, HNRNPD, FERMT1, LPP, FKTN, ANXA2, FOXC1, PTCD3, ACTR2, EXOC5, SOX9,
SEPTIN10, ABCD3, CYREN, ZNHIT6, ZBED5, RAD50, GLE1, NFX1, ITGA6, DDX46, GSPT1, MCM3AP, SENP6, L3MBTL1
